Set: Cxcr4 Cxcl12-Independent Mll-Af9-Driven Myeloid GSE135275 1
Species: Mus musculus
Database: Enrichr library RNAseq Automatic GEO Signatures Mouse
Study: GSE135275
Set type: genes differentially expressed between conditions of a GEO RNA-seq study

Up-regulated or higher (250):
Abhd5, Acap1, Actn1, Adgre5, Alox5, Amotl2, Anxa1, Ap2m1, Aprt, Arf2, Arhgef3, Arln, Arpc2, Arrb2, Atf4, Atox1, Atp5f1e, Atp5mc3, Atp5pf, Atp5po, Atp6v0c, BC100530, Bcor, Bhlhe40, C1qtnf12,
C3, C5ar1, Calm1, Camp, Capzb, Cass4, Ccdc88c, Cd14, Cd63, Cd82, Cdkn2d, Chchd2, Chmp4b, Cib1, Cks2, Clec4a2, Clec5a, Clic1, Clk3, Cox6a1, Cox6c, Cox7a2, Cpne1, Crlf2, Csf2ra,
Csrnp1, Cstdc4, Ctsd, Cyba, Cyfip2, Dapk3, Ddit3, Dhx38, Dnajb4, Dsp, Eif6, Elane, Elob, Etfa, Etfb, Ets2, Ezr, Fau, Fbrsl1, Fcnb, Fth1, Gabarap, Gadd45a, Glrx5, Gm10275,
Gm5148, Gm5620, Gm9843, Gmfg, Gpi1, Gpx1, H2aj, H2az1, Hmgb2, Hmgn2, Hnrnpab, Hoxa9, Hsd11b1, Ifi27, Inpp5j, Jmjd1c, Kbtbd2, Kdm6b, Klf10, Litaf, Lmna, Lsm4, Lta4h, Ltf, Mafk,
Micos10, Miga1, Mlf2, Mrpl46, Mrpl57, Msrb1, Mt1, Mxd1, Napa, Ncf4, Ndufa8, Ndufb2, Ndufb3, Ndufb5, Ndufs7, Nfu1, Ngp, Nop53, Oaz1, Olfml2b, Oser1, Osgin2, Park7, Pcna, Pde2a,
Per1, Per2, Pfn1, Pglyrp1, Pgp, Pigt, Pik3ap1, Pilrb1, Pilrb2, Pkm, Plac8, Plaur, Plekhj1, Plp2, Pmf1, Pnrc1, Pomp, Ppp1ca, Ppp1r2, Prdx5, Prelid1, Prmt2ip, Prss57, Psmg1, Ptgs1,
Rabgef1, Rac2, Raly, Rbm8a, Rexo1, Rgcc, Rnf19a, Rnf19b, Rogdi, Rpl10, Rpl13a, Rpl18, Rpl18a, Rpl22l1, Rpl27, Rpl30, Rpl34, Rpl35, Rpl36, Rpl36al, Rpl37, Rpl37a, Rpl38, Rpl39, Rplp1,
Rplp2, Rps11, Rps14, Rps15a, Rps17, Rps18, Rps19, Rps2, Rps21, Rps27, Rps29, Rps3, Rps5, Rps7, Rtn4, S100a11, S100a8, S100a9, Scand1, Selenof, Sem1, Septin5, Sf3b5, Sh3bgrl3, Sh3bp1,
Siah2, Skil, Slc3a2, Slc40a1, Smdt1, Snrpb, Snrpd2, Snrpf, Snx5, Spint2, Srgn, Stfa1, Sub1, Suco, Syngr2, Taldo1, Tbrg1, Timm13, Tmbim4, Tmbim6, Tmed9, Tmem120a, Tmem160, Tmem256, Tmem258,
Tmem40, Tmsb4x, Trem1, Triobp, Tsc22d2, Tspo, Tuba1b, Tuba1c, Txnip, Uba52rt, Ube2j2, Ubl5, Unc45a, Uqcr10, Usp22, Vps37b, Wdr83os, Wsb1, Ypel5, Zbtb21, Zc3h12c, Zfand2a, Zfand3, Zfp367, Zfp622

Down-regulated or lower (250):
Pcyox1l, Dcp1a, Ip6k1, Lnpep, Cd93, Crk, Fgd4, Ccnd1, Ticam2, Tardbp, Nr2c2, L3mbtl3, Smchd1, Rbm12, Znf41-ps, Chdh, Zfp322a, Map3k20, Mdc1, Tmx3, Dio2, Ap1s2, Rbpj, St8sia4, Mat2a,
Tgfb1, Papss2, Slfn8, Ppp3cb, Spag9, Atp13a3, Arhgap31, Ctnnb1, Edem3, Nsd1, Emilin1, Pank3, Knl1, Wipf1, Rassf4, Gm28439, Stag2, Gls, Csf1r, B4galt5, Zfp677, Dpy19l1, Plekhg3, Abcb7, Aebp2,
Irf8, Ttc9c, H6pd, Limd1, Trim30a, Mbtps1, Slc38a1, Kif1b, Asah1, Znrf2, Parp1, Mpeg1, Tmem229b, Nucleolin, Mims1, Ccl9, Pds5b, Celf1, Cmah, Grpel2, Tifab, Srsf1, Zscan26, Ccdc47, Etnk1,
Ddi2, Bod1l, F13a1, Ctdsp2, Zfp935, Canx, Kpna6, Chordc1, Slc38a6, Tmtc3, Zfp397, Itga4, Strn3, Usp12, Arid4a, Lypla1, C1galt1c1, Gnaq, Rmnd5a, Cep170, Atp11c, Nucks1, Hnrnpa3, Dennd6a, Thap2,
Actr2, BC035044, Pip4k2b, Pou2f1, Cnot6, Ccdc50, Tpm4, Rbm3, Emb, Prpf4b, Cebpg, Zfp808, Nap1l1, Suclg2, Ifnar1, Slc16a10, Nopchap1, Creb1, Sell, Gpr141, Ifi209, Calhm2, Ankle2, Zfp992, Fam120a,
Zdhhc21, Thoc2, Soat1, Eef1a1, Golga3, Nphp3, Ddx6, Msi2, Nup210, Pptc7, Sass6, Abca9, Xiap, Il6ra, Tet3, Abcb1b, Mcmbp, Unc93b1, Rps6ka5, Zbtb18, Ggta1, Gm11847, Far1, Fam120b, Zfp984,
Zyg11b, Spn, Aldoc, Bcl7a, Pwp2, Nxpe1-ps, Bcl2, Dtx3l, Vamp1, G3bp2, Ipo7, Crlf3, Eya3, Qki, Ube3a, Dcp2, Nom1, Ddx17, Atf7, Ptges3-ps, Pum2, Cul4b, Zfp704, Fut7, Wdr6,
9930111J21Rik2, Spin1, Ms4a6b, Gm8203, Zfp994, Zfp111, Celf2, Zfp268, Klhl5, Ireb2, Fam111a, Hnrnpu, Tmed8, Dock11, Snx27, Sh3bgrl, Phc3, AW549877, GM9864, Serinc3, Cnot6l, Ccr2, Rgs18, Padi2, Ms4a4c,
Dhdh, Dglucy, Dusp11, Myef2, Hip1, Dkc1, Cdc40, Itga1, Cbx5, Mbnl1, Mlec, Zfp120, Gm5884, Wdr26, Zfp638, Endod1, Zfp160, Zbed4, Mbtd1, Atxn3, Rab5b, Rpl5, Bace1, Dnajc10, Cbfb,
Glce, Zfp1006, Ms4a6c, Mecp2, Sptbn1, Zbtb34, Txndc5, Myo5a, Wdr76, Arl5a, Gria3, Zfp46, Knop1, Selenoi, Osbpl8, Slc39a9, Armcx4, Lpgat1, Zfp52, Cul2, BC005537, Chek2, Gabpb2, Papola, Dapp1
